Organism: Homo sapiens
Source: Harmonizome dataset Tahoe Therapeutics Tahoe 100M Perturbation Atlas
Set type: drug perturbation
Association: gene-drug perturbation associations by differential expression of gene following drug perturbation
Measurement: gene expression by RNA-seq

Increased expression (100):
VCL, FMN1, TLE4, LSAMP, LGR5, SLIT2, ZSWIM6, AKAP12, RNF213, TPST1, HSP90AB1, MYCN, MYH9, GAPDH, PTPRD, DST, KLHL13, GLCCI1, PDE3A, EIF1, BCAS3, ACTG1, BPTF, PLPP1, SYT1,
HNRNPA2B1, ITPRID2, TCF7L2, EXT1, THBS1, EEF2, FAM107B, SIK2, STAT3, RIGI, PTPRK, TRIO, MEIS2, PABPC1, ANTXR1, MAN1A1, EGR1, HSPA8, SP100, SPTBN1, ITGA1, IGF2, SLC38A2, COL3A1, NFAT5,
LRFN5, TPM1, PSD3, HSPD1, AHNAK, SMYD3, VMP1, NPAS2, RPS2, RPS6, STK38L, PRKAR1A, HIVEP2, THSD4, MRTFA, FNDC3A, ADAMTS1, CRH, TENM4, ARID5B, FERMT2, PARP14, DYNC1H1, PRKCA, PDE10A,
PTPRE, HOMER1, DDX5, PLAT, STAT1, B2M, MED13, DNAH14, SEPTIN9, TPM4, SLITRK6, SPTAN1, TMTC2, TIMP3, HSP90AA1, DGKH, NR4A3, NFE2L1, ENAH, VIM, NRP1, RPL23, SRRM2, ITPR2, ACTN1

Decreased expression (100):
NDRG1 DTNA HELZ REV3L KCNQ5 KMT2C COPA MAML2 KMT2E GOLGA4 B3GALT1 USP3 GDF15 CEMIP ARHGEF12 UBA6 NRG1 CDH13 SRP54 PTK2 HMGA1 GARS1 RBPJ BRWD1 USP34
CADM1 IL1RAPL1 RTN4 FAM13A NPEPPS SUCO DLG1 QKI EFNA5 P4HB RAB6A SSBP2 UBE2E2 MARCHF6 CDC27 IARS1 KCNMA1 WDR45B NBAS DIAPH3 PDE8A TENT4A GRB2 BBX GULP1
SEC24A COL6A1 MEF2A RAB1A AUH PPM1D GPRC5A TANC2 SREBF2 SEC31A SETD5 CTBP2 MTSS2 LRRC7 SEC63 GBE1 NUP58 LCORL ACBD3 PIK3C2A SLC8A1 TAF1D MAP3K5 EYA1 ARF4
DYM MTHFD1L MLLT10 WRN DHFR RNF24 HERC4 ZNF148 TNRC6A SPAG9 GPC5 PPP2R2A LIMCH1 MORF4L2 XPO1 SRPK2 ACBD6 NFIX ESYT2 SMAP1 UFM1 RNF150 DHX15 USP15 MDM2

Set: Anastrozole_CHP-212
Anastrozole perturbation in CHP-212 cell line (Tahoe Therapeutics)
